# BRD-K19220233_JNK-9L_MCF7_24_h_3.33_um

Organism: Homo sapiens
Source: Harmonizome dataset LINCS L1000 CMAP Signatures of Differentially Expressed Genes for Small Molecules
Set type: small molecule perturbation
Association: gene-small molecule associations by differential expression of gene following small molecule perturbation
Measurement: gene expression by L1000 assay

Increased expression (106):
- 1060P11.3
- ACOX2 (acyl-CoA oxidase 2)
- ACSM5 (acyl-CoA synthetase medium chain family member 5)
- ADD3 (adducin 3)
- ADH1B (alcohol dehydrogenase 1B (class I), beta polypeptide)
- AK4 (adenylate kinase 4)
- AKAP12 (A-kinase anchoring protein 12)
- ALDH1A3 (aldehyde dehydrogenase 1 family member A3)
- ALDH5A1 (aldehyde dehydrogenase 5 family member A1)
- ANXA1 (annexin A1)
- ANXA10 (annexin A10)
- APOE (apolipoprotein E)
- ARHGDIB (Rho GDP dissociation inhibitor beta)
- ATF3 (activating transcription factor 3)
- AXL (AXL receptor tyrosine kinase)
- BAALC (BAALC binder of MAP3K1 and KLF4)
- BCHE (butyrylcholinesterase)
- BHLHE40 (basic helix-loop-helix family member e40)
- BMP2 (bone morphogenetic protein 2)
- CCN1 (cellular communication network factor 1)
- CCND2 (cyclin D2)
- CDKN1A (cyclin dependent kinase inhibitor 1A)
- CFI (complement factor I)
- CLEC2B (C-type lectin domain family 2 member B)
- CRTAP (cartilage associated protein)
- CSRP2 (cysteine and glycine rich protein 2)
- DKK3 (dickkopf Wnt signaling pathway inhibitor 3)
- ECM1 (extracellular matrix protein 1)
- EGR1 (early growth response 1)
- EIF5A (eukaryotic translation initiation factor 5A)
- EMP1 (epithelial membrane protein 1)
- ETNPPL (ethanolamine-phosphate phospho-lyase)
- F3 (coagulation factor III, tissue factor)
- FABP5 (fatty acid binding protein 5)
- FAM107A (family with sequence similarity 107 member A)
- FOS (Fos proto-oncogene, AP-1 transcription factor subunit)
- FOSB (FosB proto-oncogene, AP-1 transcription factor subunit)
- FOSL1 (FOS like 1, AP-1 transcription factor subunit)
- FST (follistatin)
- GABARAPL1 (GABA type A receptor associated protein like 1)
- GABRB1 (gamma-aminobutyric acid type A receptor subunit beta1)
- GADD45A (growth arrest and DNA damage inducible alpha)
- GBP1 (guanylate binding protein 1)
- GLUL (glutamate-ammonia ligase)
- GNAI1 (G protein subunit alpha i1)
- GPNMB (glycoprotein nmb)
- GPX1 (glutathione peroxidase 1)
- GPX3 (glutathione peroxidase 3)
- HBE1 (hemoglobin subunit epsilon 1)
- HBEGF (heparin binding EGF like growth factor)
- HLA-C (major histocompatibility complex, class I, C)
- HLA-DPA1 (major histocompatibility complex, class II, DP alpha 1)
- HMGCS2 (3-hydroxy-3-methylglutaryl-CoA synthase 2)
- HSDL2 (hydroxysteroid dehydrogenase like 2)
- IFI16 (interferon gamma inducible protein 16)
- IGFBP7 (insulin like growth factor binding protein 7)
- IL6 (interleukin 6)
- IL6ST (interleukin 6 cytokine family signal transducer)
- KCNJ16 (potassium inwardly rectifying channel subfamily J member 16)
- KLF9 (KLF transcription factor 9)
- LDHB (lactate dehydrogenase B)
- LEFTY1 (left-right determination factor 1)
- MAFB (MAF bZIP transcription factor B)
- MAOA (monoamine oxidase A)
- ME1 (malic enzyme 1)
- MSN (moesin)
- MSX1 (msh homeobox 1)
- MT1E (metallothionein 1E)
- MXRA7 (matrix remodeling associated 7)
- MYRIP (myosin VIIA and Rab interacting protein)
- NDRG2 (NDRG family member 2)
- NR4A2 (nuclear receptor subfamily 4 group A member 2)
- NR4A3 (nuclear receptor subfamily 4 group A member 3)
- NT5E (5'-nucleotidase ecto)
- P2RX5 (purinergic receptor P2X 5)
- PCK1 (phosphoenolpyruvate carboxykinase 1)
- PDE8B (phosphodiesterase 8B)
- PHLDA1 (pleckstrin homology like domain family A member 1)
- PLAT (plasminogen activator, tissue type)
- PLTP (phospholipid transfer protein)
- PRKACB (protein kinase cAMP-activated catalytic subunit beta)
- PSMB8 (proteasome 20S subunit beta 8)
- PTGS1 (prostaglandin-endoperoxide synthase 1)
- PTPRD (protein tyrosine phosphatase receptor type D)
- RAMP1 (receptor activity modifying protein 1)
- RGS5 (regulator of G protein signaling 5)
- RHOBTB3 (Rho related BTB domain containing 3)
- RNASET2 (ribonuclease T2)
- SCD5 (stearoyl-CoA desaturase 5)
- SERPINF1 (serpin family F member 1)
- SLC1A3 (solute carrier family 1 member 3)
- SLC35G2 (solute carrier family 35 member G2)
- SLC4A4 (solute carrier family 4 member 4)
- SPARC (secreted protein acidic and cysteine rich)
- SPARCL1 (SPARC like 1)
- SPRY2 (sprouty RTK signaling antagonist 2)
- STC1 (stanniocalcin 1)
- TFPI (tissue factor pathway inhibitor)
- TFPI2 (tissue factor pathway inhibitor 2)
- TIMP3 (TIMP metallopeptidase inhibitor 3)
- TMT1A (thiol methyltransferase 1A)
- TPP1 (tripeptidyl peptidase 1)
- TRHDE (thyrotropin releasing hormone degrading enzyme)
- TSPAN7 (tetraspanin 7)
- ZMAT3 (zinc finger matrin-type 3)
- ZNF91 (zinc finger protein 91)

Decreased expression (49):
ACSL1, ADGRG2, ANXA3, ATP1B1, BASP1, CCNB2, CD24, CDC20, CSE1L, CSTF1, CYP1B1, DNAJB1, EZH2, GCH1, GLOD4, GREB1, HSPA1A, HSPA8, HSPH1, IL1R2, IMPA2, KLHL21, KRT23, LAPTM4B, LTF,
MSMB, NEDD9, NET1, NPY1R, ODC1, PCNA, PNP, POLE2, PRC1, PRPS2, RAE1, SACM1L, SLC7A1, TACSTD2, TFAP2C, TFRC, TMX4, TSPYL5, TST, TUBA4A, TUBB4B, TXLNA, UBE2C, USP1
